GSE115421 Rosiglitazone P3 Hs Adipocytes
Homo sapiens, Enrichr library Diabetes Perturbations GEO 2022

Study: GSE115421
Set type: genes differentially expressed in disease samples or models against controls
Resource: https://appyters.maayanlab.cloud/#/Gene_Expression_T2D_Signatures

Up-regulated or higher (159):
PCDHA5, RIMS2, HMSD, CXCL12, UGT1A1, KCNJ10, TMPRSS2, LGALS9, CNDP1, PEX5L, FGFBP1, ELAVL3, PRL, TNFSF10, UNC5C, HOXD4, XAGE5, TLL1, CHI3L1, CIMAP1A, SLC51B, ZNF511-PRAP1, CLCNKA, ZIM3, ZNF114,
C3AR1, GYPA, ZIC4, POU2F3, CLEC18A, EBLN2, MMP10, PLAC8L1, CST4, TDO2, CYP4A11, CLEC1A, ZNF853, KIR2DL3, GPR84, KLK7, PRB3, DBX1, POLR2J2, TMEM176B, SLITRK1, TMC2, COLEC10, HBG2, CCDC60,
CYP4F3, FPR2, SNTG2, PTPRCAP, HRG, CCL7, SULT1A3, EIF3CL, CA1, PGC, CEMP1, LSMEM1, LMNTD1, SDR42E2, SOHLH2, TBC1D3, PMEL, PGAM4, RBAK-RBAKDN, NRG2, MMP21, MSANTD1, FAM229A, GRIA2, ZNF709,
ACSM4, SLC16A9, DUOX1, FPR1, CSRNP3, MOGAT3, NUTM2E, CDRT4, ESCO2, FSD1, USP26, RPSA2, PRH1, MPZL2, WDR88, EXOC3L2, SLC5A2, SOCS1, IAPP, NACA2, TEDDM1, WNK2, CLNK, TRIM39-RPP21, SLIT1,
PROP1, SLC27A6, MYOZ3, TMPRSS15, OR10W1, WDR86, TEKT5, CELA2A, PTGES3L-AARSD1, IL2RG, BCL11B, KLK2, SNAP91, FGF18, DLL3, PXDNL, TMEM31, NR5A2, LCE1E, CACNG4, USP17L2, DDC, SERPINA5, TMEM253, PBOV1,
VEGFD, METTL21C, GPR87, SPMIP8, A1CF, ADH1C, SMR3B, NOXO1, PGBD3, CLVS2, DMRTC2, KCTD19, BRDT, TEX13D, BFSP1, TAS2R10, RNF103-CHMP3, LHX4, TEX26, PLA1A, COL26A1, PVRIG, MAP1LC3B2, COL9A1, RGPD1,
PIGY, TTLL6, MMP8, TRAF3IP3, C1QTNF7, CDC20B, TBC1D3C, ARL9, CPA5

Down-regulated or lower (204):
AGPAT2, SPDYE2, CPA2, ANO5, PDK4, ADIPOQ, SPATA22, SAA2, BORCS8-MEF2B, RBP4, GPR179, GPR34, TM7SF2, LRG1, PCDHA1, PDZD2, CALCRL, RGPD2, FOXO3B, LIPE, COMTD1, KLK4, IRF8, CD101, SCN4A,
RASSF7, GNB1L, RDH5, CASZ1, SPTBN4, ZNF816-ZNF321P, CLDN4, ITIH1, ELMO3, BBOX1, CLYBL, GOLGA8H, FLVCR2, NEURL2, SLC27A3, CD34, HP, AOC3, VAMP8, GAS2L2, SUCNR1, GPD1, PCK1, FAM228A, MARCO,
ZNHIT2, OPRL1, ANGPTL4, MGAT3, SCML2, NLGN4X, RHBDL3, FABP4, HOPX, GPR37, CEBPA, IGDCC4, FABP5, RTN4RL1, CACNG8, OSBP2, CNTN4, FABP3, HCAR3, ABCG1, NAPRT, DBNDD1, SAA1, GCG, CHRNA5,
MYL3, HADH, MMP17, PDF, KLHL31, NUDT8, CTAGE15, PREX1, SDK2, CKMT1A, RAB3A, LPL, ZNF205, STAB1, CITED1, NEDD8-MDP1, FRMPD1, MYO16, ADAMTS13, NR1H3, ADRA1A, ACSL1, CSF2RA, SGK2, GLYCTK,
IL1B, UNC45B, CKMT1B, GRHL1, PLIN4, LILRA5, ACADS, FUOM, C4B, LY6G5C, SEMA3G, ADAMTS15, DTX4, LRRC8B, ACACB, ANKRD24, POMC, SCGN, CD52, SULT1A4, PLEKHB1, CD96, SH2D3C, ANKRD53, SLC22A17,
ATP6V1G2, CFAP44, AQP3, UCP2, PDE1B, PRLHR, RGPD3, CFAP221, PLG, KRT79, PFKFB1, MRAP, MVD, CIMAP1B, SLC7A10, PTH1R, PLIN5, PLA2G2A, KCNQ3, ICOSLG, STON1-GTF2A1L, AQP7, ALDH1L1, HPR, LRRTM4,
DLL1, PLEKHG6, LAIR1, CD14, AADAC, FCN1, VAX2, FGL1, ABCA3, PAX5, RGL4, STARD8, PPP1R1A, ZIM2, CCNB3, THSD7A, ECSCR, RXRG, HRCT1, RANBP3L, PEMT, EFNA1, NBEAL2, OAS1, TTR,
SLC22A16, FAM222A, PATL2, SNX15, ANKHD1-EIF4EBP3, NNAT, RAB43, KLHDC7A, INHBB, NHLRC4, PAQR9, PRG4, HCAR2, SST, PBX4, GUCA1B, CCDC61, PNMA6A, DUSP9, PLA2G4B, DNAH9, NWD2, IRF5, ITIH5, KCNIP2,
CPT1B, FERMT3, CITED4, TSHR
